Organism: Homo sapiens
Source: Harmonizome dataset CMAP Signatures of Differentially Expressed Genes for Small Molecules
Set type: small molecule perturbation
Association: gene-small molecule associations by differential expression of gene following small molecule perturbation
Measurement: gene expression by microarray

Increased expression (99):
ACD, ACSL4, ADAM20, ADISSP, ADRA1A, AFF1, AHI1, ALK, AMT, ANAPC2, ARHGEF6, ARR3, ASCC1, ASRGL1, ATP10A, ATP2C1, BCL11A, BCR, BEST2, BICD1, C11orf68, CD22, CHRM4, CISH, CLEC4E,
CLN8, CNOT9, CSTPP1, CTRC, CYP2D6, DNAH3, DNAH6, DNAJB5, DNAJC1, EGR4, FBXO11, FBXO42, FLRT1, FOXA2, FXR2, GFUS, GGA2, GLDC, GPSM2, HDAC2, HFE, HLA-E, LILRA2, LINC00339, LY6G6C,
MAP3K14, MOGAT2, MST1R, MXD4, MYCL, MYO15A, NPAT, NPRL3, NPTX1, NUDT11, OAS1, PCOTH, PDZK1IP1, PHACTR1, PIGZ, POLA2, PPAN, PRB1, PRPF6, PRRC2A, RGS11, RHOT2, RPS2, RRP1, SEZ6L,
SLC66A3, SLC7A8, SMAGP, SOCS1, ST14, STAT5A, STN1, SUGP2, TPI1, TRIM14, TRIM23, TRMT2A, TST, USF2, VEGFA, WDR48, ZCCHC4, ZNF32, ZNF33B, ZNF460, ZNF586, ZNF589, ZNF609, ZNF783

Decreased expression (99):
ADAM15, AGMAT, ALKBH4, ARAP3, AXIN1, BATF3, BDH1, BEST1, CA6, CCP110, CDCA8, CLCN2, CLDN17, CLTCL1, CNPY3, COCH, COG7, COPG2IT1, CPEB1, CPLANE2, CRB1, CRNN, CRYAA, CRYAB, CRYZL1,
CYP26B1, DGKD, DPP3, DYRK3, EMID1, EPHA4, FAM117A, FGF21, FLVCR2, FOXF1, FXYD7, GUCA2A, HGSNAT, HMBOX1, HOXA4, HPSE, HSD3B2, IL15RA, IRF7, KIFC1, KIFC3, KIR3DS1, KLK12, LEFTY2, LOC145678,
LZTS3, MAB21L1, ME3, MNAT1, MT1HL1, MT2A, MTERF4, NDUFAF5, NELL2, NOD1, OMG, OPRK1, OR10J1, OR2H1, PAK3, PNRC1, PRAMEF11, PRICKLE3, PRR4, PSME3IP1, RABL3, RCAN2, RGP1, RHOF, RPS4Y1,
SCN1B, SH2D4A, SLC17A9, SLC1A2, SLC29A3, SLC8B1, SPEF1, SPOUT1, SSTR4, STAG3, SV2A, TCP11, TM4SF5, TMPRSS6, TOMM22, TRNAU1AP, TSPAN15, TTC4, UBE2O, VENTX, WWC2, ZBTB22, ZNF184, ZNF223

Set: iloprost-496
